Organism: Homo sapiens
Source: Harmonizome dataset LINCS L1000 CMAP Signatures of Differentially Expressed Genes for Small Molecules
Set type: small molecule perturbation
Association: gene-small molecule associations by differential expression of gene following small molecule perturbation
Measurement: gene expression by L1000 assay

Increased expression (13):
- AZGP1 (alpha-2-glycoprotein 1, zinc-binding)
- TRD (T cell receptor delta locus)
- SERPINA1 (serpin family A member 1)
- BHLHE41 (basic helix-loop-helix family member e41)
- G0S2 (G0/G1 switch 2)
- LYZ (lysozyme)
- GAGE3
- S100A8 (S100 calcium binding protein A8)
- AREG (amphiregulin)
- MAPKAPK2 (MAPK activated protein kinase 2)
- TRDV3 (T cell receptor delta variable 3)
- 1060P11.3
- APOB (apolipoprotein B)

Decreased expression (7):
MSMO1 HMGCS1 INSIG1 BST2 TXNRD1 DHCR24 JPT1

Gene set: BRD-A11609859_SB 205607 dihydrobromide_VCAP_6.0_h_10.0_um
